Organism: Homo sapiens
Source: CM4AI KOLF21J CRISPRi Gene Perturbation Atlas, Harmonizome

Up-regulated genes (232):
CBX3, NHSL2, LGR5, ZNF750, EMP1, EPHB3, LRRC3, VCX3A, CLEC4C, CCL5, NLRP6, KRT3, SPMAP2L, HCK, MS4A8, RAG2, TMEM187, CLEC4G, LEF1, KCND3, SFN, PRCD, ANKRD61, TMEM61, IYD,
GAL3ST2, SETSIP, PDIA2, TRARG1, BCAS1, ANKRD62, TCP11, ZNF726, CCDC158, SLC9C2, ASB15, HOMER2, MARK1, DPP10, ZAR1L, ESR1, FGF19, CPLANE2, DOC2B, SHC4, CABS1, FAM90A12, ZNF782, TMEM151A, C9orf50,
SLC17A1, TMPRSS13, EVPL, RASL11A, SMC4, PGA5, WEE2, SRPK3, GFI1, LIPH, LIMCH1, LRRC38, RGS9, ERFE, LRRC73, SIM2, KYNU, TMEM82, SPINK14, TCF12, TLR2, DOCK3, MAP3K14, IRX3, CDH16,
NOG, TCAP, PLAAT4, GLRA3, C10orf90, LMX1B, SOWAHA, SLC7A10, TICAM1, ETV3L, KCNE1, C18orf63, KLHL31, FOXI2, C8G, SLCO1B3, PDE11A, TENT5C, STYX, SPDYE11, HAPLN2, ZNF835, C15orf61, MT1M, BSND,
SRPX2, UBA6, CAPS, PNLIPRP2, ANKRD52, MC4R, PGM5, APBB1IP, IGSF22, OSGIN1, NIPA1, FNDC8, GMFG, H2BW2, TMEM89, TEX261, CIBAR2, ZNF628, GSC, DNAJC6, TMEM132E, NPSR1, OR52N4, CFAP206, SMIM35,
SIAH3, TMEM234, NETO1, TRIM55, VRK3, SYNGR4, NPIPB9, C8orf74, MED4, ANKRD30A, WNT16, WFDC13, SSTR2, HIGD1C, FAM151A, ADORA3, ZRANB3, PRTN3, GGT6, NPAP1, MRO, TMEM71, TECPR1, ABCG8, TM4SF19,
TPH1, TEKT5, STYXL2, SFTPB, GABRA2, CCR9, ITGBL1, DHCR24, NPPA, VWA3A, SOX18, IP6K3, SH2D1B, CHLSN, RAD51AP2, CLEC7A, CLCNKA, ITGA10, SELE, ADRA1D, XAF1, TBC1D22A, DIPK1C, PGR, SRD5A2,
CXXC1, PAX4, FANCB, VIT, FSIP2, C9orf152, ILDR2, SIGLEC7, MAB21L2, NLRP3, TMC8, THOC2, OXER1, TEX13B, GRID2, RNGTT, METTL2B, DRD3, CCNB3, PSG9, RAB41, ITGAX, FGF17, KLK15, DPYSL3,
IL1R1, SLCO2B1, DSG3, ERVMER34-1, COPZ2, SLC5A1, NR2F1, MOCOS, DUOXA1, SYNE3, AIFM3, TMEM81, CPA6, ABCC9, BCR, TMEM108, FCN3, LOC107986837, GCNT3, OXGR1, PPP1R3G, ABCA12, ANKRD2, TP63, TRIM7,
C20orf204, PDE6C, PIK3R6, NSG2, HSPB2, PLCD1, ST8SIA2

Silenced gene: INPP4A
